Myc-Associated Max Clock Network GSE127212 1
Homo sapiens, Enrichr library RNAseq Automatic GEO Signatures Human

Study: GSE127212
Set type: genes differentially expressed between conditions of a GEO RNA-seq study

Up-regulated or higher (250):
AAR2, ABCA3, ABCC3, ABHD12, ACO2, ADAMTS15, ADAMTS17, ADRB2, AGPAT2, AHRR, ALDH4A1, ALDH5A1, AMFR, AMIGO1, ANGPTL4, ANK1, ANXA11, APH1A, ARHGAP40, ARMC6, ARRB1, ASS1, ATP6V0B, ATP6V0D1, ATP6V0E1,
ATP6V1F, B4GALT2, BACE1, BBS1, BCL2L11, BID, BMF, BMP1, BOD1, BRI3, BZW1P2, C19orf33, CABLES1, CCDC78, CCNQ, CERK, CHRM1, CISD3, CLCN7, CLN6, CMTM3, COQ8A, COXFA4, CPE, CRY1,
CRY2, CSF1, CSPG4, CTIF, CTNS, CTSA, CTSB, CTSD, CYBRD1, DDR1, DEAF1, DGAT2, DGCR6L, DPH2, DPP7, DUXAP9, EDIL3, EEIG1, EIF5AL1, EIF6, ENG, EPAS1, EPHX1, ERGIC1, ERI3,
F2RL1, FABP6, FAM20C, FBXO32, FCHSD2, FLAD1, FLNB, FOXRED2, FTH1, FTL, G6PC3, GABRE, GALNS, GALNT10, GALNT5, GPRC5C, GSTK1, GTF2IP4, GTF3A, H3P6, HAGHL, HBE1, HIGD2A, HPS1, HSF4,
HSPG2, HYAL2, ICAM5, IGFBP7, IRAK2, IRS2, ISOC2, ITGA10, ITGB3, ITGB4, JMY, KCNAB2, KLF11, KLHDC3, L1CAM, LAMP1, LFNG, LGALS3, LGALS3BP, LMCD1, LOXL1, LPCAT3, LRP5, MAN2B2, MARCHF2,
MARCKSL1, MAST2, MDFI, ME3, MEGF8, MEST, MGAT4B, MLPH, MXD4, NAGLU, NEK6, NINJ1, NME2, NOL6, NPEPL1, NQO1, NT5C3B, OAS1, OLFML2A, OSBPL7, OVCA2, PCED1A, PDK2, PEMT, PER1,
PER2, PEX10, PGAP6, PGLS, PHPT1, PHYHD1, PIGQ, PIK3C2B, PITX1, PLCD3, PLEKHA7, PLIN4, PLPP2, PLPP3, PLSCR4, PLXND1, PODXL2, PPP2R1A, PRH1-PRR4, PSKH1, PTGES, PTPRF, PTPRJ, PTPRM, PTPRS,
PYCR1, PYGB, QTRT1, RAB17, RABL2B, RALGDS, RAP1GAP2, RAPGEF1, REPS2, RHBDD2, RNF185, RP11-1212A22.1, RP11-295K3.1, RPL10, RPL15, RPL27, RPL30, RPP25, RPS18, RPS27, RPS5, RXRA, SCAP, SCN5A, SDC2,
SEC61B, SERINC2, SHISA4, SIM2, SLC25A29, SLC25A39, SLC37A2, SLC38A7, SLC41A3, SLC43A1, SLC46A1, SLC48A1, SLC5A6, SLC67A1, SMYD5, SNED1, SPATA20, SPDEF, ST3GAL4, ST6GAL1, STEAP3, STK25, SYNGR2, TACSTD2, TAP1,
TBC1D16, TBKBP1, TCN2, TFAP2C, TGFB2, TGFBI, TMEM120A, TMEM129, TMEM147, TMEM205, TMEM63A, TNFRSF1A, TNFRSF21, TPCN1, TSKU, TSPO, UBAC2, UNG, VIPR1, VSTM2L, WDR81, WIPI1, WTIP, ZBTB47, ZNF488

Down-regulated or lower (250):
SMS, UHMK1, SLC4A7, NUCB2, IDI1, ZC3H13, ALDOC, KRT15, TNNT1, RP1-179P9.3, USP48, NOLC1, KRR1, RAB21, POLR3G, PTMA, SRP19, CEMIP, TFPI2, CCNG2, MSN, SET, AC098614.2, NBPF9, HNRNPC,
ERRFI1, TM4SF1, HNRNPH2, MESD, ITGA6, TCEAL9, PFKFB3, GSDME, RBM25, CRIPT, EIF1AX, UTP3, SPRY2, IFRD1, NOP58, AKAP12, PPFIA4, P4HA1, CEP55, SLC39A10, ADAMTS6, LMAN1, ERO1A, HNRNPA2B1, LRRFIP1,
LAMB1, UCN2, RP11-61L23.2, ZFP91-CNTF, TMEM87B, CYP51A1, HMGB1P5, TULP3, HNRNPM, AP000275.65, CBR4, MAGOH, SSB, SERBP1, NBPF20, PPP1CB, STRN3, ABRACL, SERPINB8, MAX, DARS1, HTATSF1, BNIP3L, PRR11, RP11-673C5.1,
SNRPG, SLC18B1, PSMD12, CDC37L1, LMNB1, LINC03040, ZNG1C, COX20, SLC4A1AP, PTBP3, SRGN, MPHOSPH10, DNAJC7, MAGOHB, GTF2IP7, TCEAL3, CRIM1, ACSL4, NUCLEOLIN, PAF1, GMDS, RBMXL1, RCN2, MRPL39, KIAA0040,
NES, SMNDC1, NASP, FXR1, SRSF4, CCN2, NOAZFP, SNX5, EIF4HP1, LCP1, SEPTIN7, CFDP1, SEPTIN2, IBTK, PPID, PRPF38B, BCCIP, HNRNPU, VLDLR, ZNF326, WDR43, EIF5B, GTPBP4, KIF11, ZRANB2,
EVI2B, JRKL, OTUD6B, AREG, UHRF1, SNW1, PFKFB4, TIMP3, VEGFA, NCAPG, SKA2, PPIG, CST4, TSPYL2, FIGNL1, MRPS5, ANKZF1, ELL2, HMGCS1, PTMS, PM20D2, CCDC59, RAB3B, MFAP1, MANF,
LYAR, CWC27, CACYBP, DNAJB4, CYCS, ANP32E, BNIP3, FRG1, PAEP, UGDH, GLO1, GADD45A, EIF5, ENPP1, PTN, UBE3A, MOCS2, TNS4, INSIG2, RHEB, AC090094.1, DDX46, SSX2IP, HSPA5, CA9,
COL17A1, DDIT4, LUC7L2, CLSPN, BHLHE40, DEK, EIF3A, MNS1, HK2, HNRNPH3, ANP32A, C9orf72, AURKA, U2SURP, PTGS2, PSMD1, PBDC1, DDRGK1, FRA10AC1, PEAR1, CD82, MT-ND6, SNRPD1, TPM3, FAM133B,
HK1, ANP32B, AC009065.1, HYOU1, STC1, PGM2L1, HMGN3, ZC3H15, RSRC2, IL18, AK4, TPMT, NEK2, HMMR, ZNG1A, NOL7, HSP90B1, OSTM1, HNRNPA3, RABGGTB, LEO1, CTD-2369P2.12, DDX10, RPS10-NUDT3, FTSJ3,
SPRYD7, ZMAT2, SNRPF, SYF2, SCML2, HNRNPR, OLA1, ARG2, MYH15, HNRNPA1, KRI1, EBNA1BP2, METAP2, LMO7, SRSF1, BMS1, ENO2, HPRT1, PHF20L1, CMAS, C9orf85, ARLN, TNC, RMND5A, RPF1
